Organism: Homo sapiens
Source: Harmonizome dataset Carcinogenome Chemical Perturbation Carcinogenicity Signatures
Set type: small molecule perturbation
Association: gene-small molecule perturbation associations by differential expression of gene following small molecule perturbation
Measurement: gene expression by L1000 assay

Increased expression (20):
MLLT11, TIMM22, ABCC5, CBR3, STK10, EPHA3, PACSIN3, NOSIP, PRKCH, LPAR2, CCNA1, TSLIG3A, BIRC2, CHEK2, KIF20A, VGLL4, CHN1, MYBL2, JADE2, TREM1

Decreased expression (18):
- ST6GALNAC2 (ST6 N-acetylgalactosaminide alpha-2,6-sialyltransferase 2)
- IARS2 (isoleucyl-tRNA synthetase 2, mitochondrial)
- HERPUD1 (homocysteine inducible ER protein with ubiquitin like domain 1)
- CDKN1B (cyclin dependent kinase inhibitor 1B)
- FBXL12 (F-box and leucine rich repeat protein 12)
- HSD17B11 (hydroxysteroid 17-beta dehydrogenase 11)
- LDHD (lactate dehydrogenase D)
- TRIB3 (tribbles pseudokinase 3)
- TLCD3A (TLC domain containing 3A)
- NRIP1 (nuclear receptor interacting protein 1)
- MTA1 (metastasis associated 1)
- RNF167 (ring finger protein 167)
- OXA1L (OXA1L mitochondrial inner membrane insertase)
- MAPK13 (mitogen-activated protein kinase 13)
- CAMTA2 (calmodulin binding transcription activator 2)
- PECR (peroxisomal trans-2-enoyl-CoA reductase)
- PCNA (proliferating cell nuclear antigen)
- ITGB1BP1 (integrin subunit beta 1 binding protein 1)

Set: CRCGN014_HEPG2_24H:G12
malathion 21.19 um perturbation at 24 h in HEPG2 (Carcinogenome)
